Gene list: Meloxicam_SW 900
Species: Homo sapiens
Database: Harmonizome dataset Tahoe Therapeutics Tahoe 100M Perturbation Atlas
Description: Meloxicam perturbation in SW 900 cell line (Tahoe Therapeutics)
Set type: drug perturbation
Association: gene-drug perturbation associations by differential expression of gene following drug perturbation
Measurement: gene expression by RNA-seq

Increased expression (100):
NAMPT, HIF1A, TXNRD1, SMOX, GPCPD1, PRRC2C, HSP90AB1, HNRNPH1, TMEM156, ABCA1, XPO1, CD44, PRKAR1A, EIF3A, SIPA1L1, MCTP2, HMGB3, HNRNPU, ETNK1, NPM1, PLEC, VMP1, NUP58, PELI1, PNN,
PELO, B4GALT5, HNRNPA1, EEF2, ANKRD28, GPRC5A, OSMR, HNRNPA3, CTNNB1, HOMER2, HNRNPH3, ACADVL, CSDE1, PNISR, CENPF, SNRNP200, PLPP6, TNFAIP2, MNAT1, SLC16A6, CCNJL, STAT1, AHR, STK24, RPL3,
TGM2, CRIM1, SMYD3, UGCG, ADAM17, ARRDC3, RB1CC1, MKRN1, OTUD7B, KSR1, ATP2B4, ASPM, ETV6, ITPR2, SUPT5H, ATP6V1A, NFKBIA, CDC42BPA, DUSP5, ACSL3, FUBP1, EIF2AK2, SOS1, SOD2, SVIL,
CDC27, ACTR2, PCBP2, CDCP1, ATL2, TMEM165, GPR107, TNKS, ZFR, SMAD3, HS2ST1, WDR43, NSD1, LMCD1, ZNRF1, EPRS1, PIP5K1A, XPO6, IPMK, UBE2K, ACSL4, KDM6A, FNBP1, DHRS3, FAM91A1

Decreased expression (100):
- GAPDH (glyceraldehyde-3-phosphate dehydrogenase)
- FN1 (fibronectin 1)
- NRG1 (neuregulin 1)
- HMGA2 (high mobility group AT-hook 2)
- HSP90B1 (heat shock protein 90 beta family member 1)
- TMSB10 (thymosin beta 10)
- PTMA (prothymosin alpha)
- TRIO (trio Rho guanine nucleotide exchange factor)
- SQSTM1 (sequestosome 1)
- NDRG1 (N-myc downstream regulated 1)
- VCL (vinculin)
- ASPH (aspartate beta-hydroxylase)
- GBE1 (1,4-alpha-glucan branching enzyme 1)
- GRB10 (growth factor receptor bound protein 10)
- DCBLD2 (discoidin, CUB and LCCL domain containing 2)
- HLA-B (major histocompatibility complex, class I, B)
- P4HB (prolyl 4-hydroxylase subunit beta)
- RAI14 (retinoic acid induced 14)
- KCNMA1 (potassium calcium-activated channel subfamily M alpha 1)
- IFI27 (interferon alpha inducible protein 27)
- TPT1 (tumor protein, translationally-controlled 1)
- SLC5A3 (solute carrier family 5 member 3)
- LIMCH1 (LIM and calponin homology domains 1)
- ENO2 (enolase 2)
- EFNA5 (ephrin A5)
- PLIN2 (perilipin 2)
- S100A6 (S100 calcium binding protein A6)
- ZFP36L1 (ZFP36 like 1 zinc finger CCCH-type)
- HILPDA (hypoxia inducible lipid droplet associated)
- TMSB4X (thymosin beta 4 X-linked)
- CADM1 (cell adhesion molecule 1)
- LOXL2 (lysyl oxidase like 2)
- ACTG1 (actin gamma 1)
- MRPS6 (mitochondrial ribosomal protein S6)
- ZSWIM6 (zinc finger SWIM-type containing 6)
- HSPA5 (heat shock protein family A (Hsp70) member 5)
- RABGEF1 (RAB guanine nucleotide exchange factor 1)
- GNAS (GNAS complex locus)
- INTS6 (integrator complex subunit 6)
- TAS2R14 (taste 2 receptor member 14)
- FTL (ferritin light chain)
- PDLIM5 (PDZ and LIM domain 5)
- MYOF (myoferlin)
- S100A10 (S100 calcium binding protein A10)
- STC2 (stanniocalcin 2)
- WSB1 (WD repeat and SOCS box containing 1)
- IGFBP3 (insulin like growth factor binding protein 3)
- AKAP12 (A-kinase anchoring protein 12)
- ITGA1 (integrin subunit alpha 1)
- SLC35F3 (solute carrier family 35 member F3)
- RPL35A (ribosomal protein L35a)
- VIM (vimentin)
- KDM5B (lysine demethylase 5B)
- SERPINE2 (serpin family E member 2)
- AEBP2 (AE binding protein 2)
- PALLD (palladin, cytoskeletal associated protein)
- MT2A (metallothionein 2A)
- SYT1 (synaptotagmin 1)
- ENO1 (enolase 1)
- FBXO11 (F-box protein 11)
- MAML2 (mastermind like transcriptional coactivator 2)
- ATP1B1 (ATPase Na+/K+ transporting subunit beta 1)
- RAB7A (RAB7A, member RAS oncogene family)
- P4HA1 (prolyl 4-hydroxylase subunit alpha 1)
- LMNA (lamin A/C)
- HSP90AA1 (heat shock protein 90 alpha family class A member 1)
- HMGA1 (high mobility group AT-hook 1)
- IER3 (immediate early response 3)
- TENM4 (teneurin transmembrane protein 4)
- RPL26 (ribosomal protein L26)
- SCD (stearoyl-CoA desaturase)
- PSD3 (pleckstrin and Sec7 domain containing 3)
- FTH1 (ferritin heavy chain 1)
- ZC3HAV1 (zinc finger CCCH-type containing, antiviral 1)
- PAG1 (phosphoprotein membrane anchor with glycosphingolipid microdomains 1)
- APBB2 (amyloid beta precursor protein binding family B member 2)
- PHLDA1 (pleckstrin homology like domain family A member 1)
- PKM (pyruvate kinase M1/2)
- DUSP6 (dual specificity phosphatase 6)
- CDH11 (cadherin 11)
- RBPJ (recombination signal binding protein for immunoglobulin kappa J region)
- ATP2B1 (ATPase plasma membrane Ca2+ transporting 1)
- RPS24 (ribosomal protein S24)
- GFPT1 (glutamine--fructose-6-phosphate transaminase 1)
- ZCCHC7 (zinc finger CCHC-type containing 7)
- OXR1 (oxidation resistance 1)
- SLC25A37 (solute carrier family 25 member 37)
- PRKCA (protein kinase C alpha)
- PGK1 (phosphoglycerate kinase 1)
- FAM13A (family with sequence similarity 13 member A)
- EGR1 (early growth response 1)
- PARP14 (poly(ADP-ribose) polymerase family member 14)
- ANXA2 (annexin A2)
- CTBP2 (C-terminal binding protein 2)
- JUN (Jun proto-oncogene, AP-1 transcription factor subunit)
- LOX (lysyl oxidase)
- ABL2 (ABL proto-oncogene 2, non-receptor tyrosine kinase)
- SFRP1 (secreted frizzled related protein 1)
- AHNAK (AHNAK nucleoprotein)
- TFPI2 (tissue factor pathway inhibitor 2)
